Organism: Homo sapiens
Source: Enrichr library HDSigDB Human 2021
Set type: gene signatures collected for Huntington's disease research
Resource: https://www.hdinhd.org/

Genes (861):
SLK, MRPL24, SPAST, CCL3L3, SIPA1L2, RRP15, FBN2, MRPL18, ALPL, BPNT2, CXCL1, UGGT1, SCARB1, COQ2, PNPT1, RCN1, CNIH1, SPAG7, AZI2, RRP12, DDX6, DDX49, ENG, UBE2K, PLOD1,
IL6, DMAC2L, NT5C3A, CSTF2, IFIT1, PPIG, PSMA4, BCKDHB, LXN, DCK, SLC30A1, WDR77, LAMC1, SAMTOR, CALM2, M6PR, ATP2A2, DUS3L, VPS29, NIP7, AK2, MRPL51, PTRHD1, MAPK1, MPP1,
HDGF, RPS6KA4, PES1, GTF2H3, PGD, ZSCAN29, TENT2, BCL11A, IFI27L1, INSIG1, CCL3L1, ATL3, MOB1B, COLEC12, EIF3A, SGPL1, KAT6B, ANXA2, MARS2, ANAPC13, DNAJB11, ADI1, SLC38A7, F13A1, NOMO1,
RMDN1, PHACTR1, CCNL2, ARMC10, NRP2, ZNF362, HSP90AA4P, RAB38, GFM1, PVRIG, TCIRG1, LILRA6, ERICH1, ADCK1, MCTP1, WAC, ELL2, MON1B, IFIH1, TCP1, FBXO28, EIF2AK2, NDUFB5, RHNO1, SLC1A3,
CMPK2, ARSB, GSTM1, DCUN1D1, RFC3, SLC29A3, RBM34, TSPAN3, CDV3, SAP30L, RTL6, CRLF3, PRPF38A, TNFSF13, ACOX1, DHRS4L1, SHTN1, TMED7, TAOK1, ABI1, ACTR8, RTCA, GMIP, TOPBP1, PEMT,
SH3GLB1, IFI27, ALDH5A1, AMD1, MX2, LZIC, LAIR1, DDX10, MTM1, MGLL, TXNDC17, FAM91A1, HSPA4, HM13, LACTB, TM6SF1, NBN, HMOX1, PCCB, MRPS35, RESF1, FEZ2, RIOX1, AP1B1, SON,
NOMO2, PILRB, RAB3IL1, KMO, MYO1E, C8orf44-SGK3, PAK1IP1, LILRA2, TNFRSF17, BTK, SCYL2, GASK1B, MNDA, APOC1, RAP1A, UQCRC2, WDSUB1, HSPA9, HNRNPA3, SRP72, APOOL, SPIB, TMED7-TICAM2, RPP40, SLCO2B1,
SLC33A1, IGSF6, PSMB5, LIN9, TP53, COX7B, SLAMF8, PAFAH2, DPP3, MTCH2, ALG13, MAPK6, MAP3K20, FECH, POLE3, FARS2, RBM18, ZFYVE16, RSBN1L, UFC1, NFKBIB, VASP, DEPTOR, EIF2B3, TMEM192,
PSMD14, METTL1, WDR90, PMF1-BGLAP, SLC25A46, BAZ1A, RAP2A, PYHIN1, OAS3, CWC27, MRPL3, CCDC32, DOCK7, GALK2, CSF3R, NFAM1, TMX1, GTF2IRD2B, LYPLA1, EXOSC6, DSC2, EPAS1, GTF3C6, DRC9, NMI,
ADSS2, FASTKD2, POLR2D, IBTK, FAM174A, NOG, GOSR2, MCM4, ATP6V1H, TMEM158, ENOX2, DAZAP2, ZNF641, MED27, LILRB2, ILF3, TTC27, SNX22, OSGIN1, GCA, CEP152, GTF2F1, SNRPF, SWAP70, MIPEP,
SFPQ, RP2, WASHC2A, MAN2B2, FOS, ATP6V0A2, CYB5R4, ZNF274, SBNO1, RNASEH1, CAST, ABCB10, HSPH1, HEATR3, URB2, SLC9A9, MED4, ANXA2P2, PGAM1, MMADHC, MTIF2, POLR3D, TRPV2, MTMR12, TXNDC15,
CYP20A1, SLC6A6, CRTAP, CDC23, SLC2A9, SIGLEC1, MX1, RARRES1, PBDC1, JCHAIN, UTP18, BID, RHOQ, ZDHHC24, ARMC6, MYCBP, KLHL9, CCT6A, RBM28, HSP90AA1, STAG2, DTD2, CCL18, GTF2F2, TM4SF19,
SGK3, ACO2, IQCK, CCNG1, PPDPF, MRPL54, TRAPPC8, OSBPL1A, SAMD4A, PARPBP, ARL2BP, BOD1, IFI35, DARS2, ST6GAL1, NRAS, MRC1, NSDHL, FUCA2, CHMP2B, HPSE, DHRS4L2, PCBD1, GIMAP8, CD52,
TUBB4B, TMEM144, CPNE8, APOBR, NIPSNAP2, BCCIP, FRMD4A, IFT25, RELB, ACTR3, MDM4, KCNG1, PSMG1, TACC3, SRPK2, FUOM, CD84, UHMK1, MRPL12, TMEM14DP, FKBP1C, TIMM10, QTRT2, SIK1, DNAJC3,
TPM4, CMTR2, NDC1, KDELR2, NUPR1, UNG, USP13, GOLIM4, CERS2, ADAP1, CCT3, MCM5, YIF1B, CENPE, IFI27L2, KIF5B, POLR1C, CTSL, MGAT4A, DHRSX, SLC25A14, PLXNC1, CGAS, PRXL2A, TIMM21,
AEN, POLR3F, BLOC1S5, VBP1, ESR1, LGALS9B, RTP4, SLC35B1, NDUFAB1, BMP2K, CNTNAP2, POGLUT3, TOR3A, CAPN1, SEPTIN10, CD163, IFIT1B, UBFD1, SRPRB, DNAAF5, PSMD11, MRPS7, COA4, TSPAN4, INO80D,
SOWAHC, PPID, DYSF, MPDU1, IFITM3, UFM1, CCL3, AHRR, RUVBL2, INTS2, FBXO6, CHP1, BRCC3, BLVRB, SLC66A3, TMEM26, OSBPL10, TNFRSF21, DUSP1, MEX3C, AFG1L, DDT, HNMT, GPR137B, LDLR,
CTSZ, PLPP3, DNAJC25-GNG10, PLEKHF2, DTX3L, ODC1, EMC7, SAR1B, PPP1R9B, CXCL3, EPC1, TMX2, MFSD1, LSM12, IDH2, SLC35C1, SUSD1, MCCC2, LAP3, HACD2, FCRL1, TLR2, ZMYND11, CTNNB1, DNM1L,
QDPR, NDUFB10, MRTO4, GPR183, SIKE1, RRS1, XPO1, CACNA2D3, RAD51AP1, WASHC2C, DPH2, NAAA, NUFIP2, GUF1, UCHL3, DRAP1, CARD6, CMKLR1, SUB1, LRFN4, GPR84, MAP4, SDCBP, ACOT7, SLC25A16,
HAMP, FANCD2, NUP205, PTAFR, TUBA1C, GRWD1, EAF2, ZBTB3, MTHFD1, LST1, STAB1, SQSTM1, DIPK2A, SLC1A5, RUNDC1, EXOSC3, BANK1, SNX4, RAB5C, SLC45A3, IMPA1, RBX1, DNAJA4, PGA4, UTP23,
NQO1, ZNF185, FFAR2, TM2D1, VRK1, PNO1, CD3E, NCCRP1, NOMO3, FCRL2, PARM1, RPF2, NAGA, SLC2A8, DHX58, BOD1L2, L3HYPDH, UGDH, ENC1, ISOC2, TFRC, FCER1A, ATP6V1F, TMEM126A, MAD2L1,
MTHFD1L, TAF1B, CLEC4A, RNH1, DERA, USF2, COPRS, MRPL50, NFXL1, CCDC34, MTHFD2, WDR12, PGA5, CARD9, PRICKLE1, PUDP, TMEM14C, BPNT1, SIGLEC24P, FGD2, WSB2, PGAM4, PLK4, SAMHD1, DOLK,
BCKDHA, PRXL2C, LANCL2, ARPIN, SLC25A40, SLC35D2, MPHOSPH6, CEP135, BAALC, RGS19, FUBP1, LAD1, GOLT1B, CTSK, LILRA3, CCNYL3, EPSTI1, DHRS4, C1QBP, UBE2N, SGK1, NUP37, MTR, ELOVL1, B9D2,
ICAM1, CNPY3, MICOS13, ALG8, CTPS1, NR1H3, MRPL9, FOLR2, ZNHIT2, CXCL12, CCL2, CD79A, SLC49A4, NME2, SPCS2, HAVCR2, MLEC, HYOU1, TIGAR, ADPRH, PUM3, CASD1, IPO7, E2F3, HK3,
ESF1, MTDH, MRPL15, PARVG, OAS2, OTUD4, SNRPD1, CD38, NOP16, LILRA1, FOLR3, LACC1, GEMIN6, EPM2A, TRNT1, CYRIB, GLUL, ITGA4, LSP1, PIR, SIGLECL1, EMC1, MARCO, KCNK13, IRF2,
SPCS3, NLN, FYB1, PGA3, ACOT9, EGR1, DENR, NANS, COMMD10, PIWIL2, ME2, IL6ST, GDI2, BLZF1, CCP110, PGLS, NAPA, TMEM14EP, DIP2B, CYB5D1, GPN1, PARVB, NRP1, UVRAG, RNF135,
E2F5, ZPR1, LGALS9C, DDTL, RAB2A, CREBBP, UBE2NL, MIX23, SETDB2, QKI, ABHD12, DNAJB12, OPA3, STRAP, PUS7, MRPL30, GTF2E1, CCR1, IFI44, ARL6IP1, LARP7, TUBA1A, OS9, BANF1, FH,
DLD, ABCE1, SLC38A6, PI4K2B, GNL3L, RBM48, LY96, SULF2, CENPP, RBMX, CD302, CALR, PUS1, IFIT3, GPR34, ITPA, CNTLN, BLNK, CLEC7A, GSTM5, SLC35F6, CHMP5, PDHX, PIK3AP1, CFP,
NUCKS1, VPS35, SMC2, LAIR2, NAMPT, ACADM, SNAP23, LILRA4, RBP7, COBLL1, SNX5, SLC7A11, PLOD3, RASSF4, RPE, UCP2, USP41P, SRM, TANGO2, ZMPSTE24, PMF1, ZNF280D, CEP20, LILRB5, DDX60,
HEBP1, ME1, ZNF24, SLC35A2, IPO4, SYNCRIP, FKBP1A, FERMT3, PEBP1, PPCS, CCNYL2, TSPAN13, CDK12, SNRPC, NME1-NME2, LRP8, PPP2R3C, CPEB4, PPP1R3F, OPN3, MRPL13, NDUFA9, ETFA, NOL6, LSM1,
KPNA3, GNB4, NHLRC2, ARL15, MYO5A, PDIA6, TMEM268, C1QC, ALG5, CUL5, SCIMP, TMEM14B, ATG7, THRAP3, RPEL1, PNOC, PIGW, CANX, NME2P1, STX7, VPS35L, NOCT, DLAT, PPP2CB, MYO10,
GPATCH4, ACTR6, ATF5, ENDOG, KCNJ5, ACSL1, SLC36A1, SOD2, GBE1, DOK2, LCLAT1, GTF2IRD2, TRAK1, ZFYVE21, MRPL32, FRMD3, NSUN3, CTSV, SMARCB1, MAK16, SLC18B1, SLC30A5, VCP, SPRYD4, ALYREF,
RB1, VAMP3, STEAP3, WTAP, MYO7A, SH3RF1, DEFA5, FLVCR2, SLC25A24, SPATS2L, IFITM2, GALNT1, GAR1, MAGED2, DYRK1A, TOR4A, CETN2, EBNA1BP2, ADORA3, TNPO1, COMMD8, SELENOF, HINT3, SERPINB8, TRIM37,
DNAJC25, KCNMA1, MRPS17, LILRB1, TAF5L, INTS7, TSEN2, IDH1, ETNK1, PPM1D, HESX1, HCFC1, R3HDM1, SUCLA2, RASGRP3, MRPL42, ZFX, PDE12, PMP22, TCL1A, DIS3L, LGALS9, CFAP36, RPS21, RNF144B,
LCN12, POLD3, USP18, CCNYL1, BTBD1, DR1, SIDT2, CXCL2, ALDH6A1, IER3IP1, CHCHD3

Set: Genes Down-Regulated In Genes Changed In HDACi 106 Treated Vs Untreated Friedreich Ataxia Carrier Blood Cells GSE30933
Study: GSE30933
